Organism: Homo sapiens
Source: Harmonizome dataset LINCS L1000 CMAP Signatures of Differentially Expressed Genes for Small Molecules
Set type: small molecule perturbation
Association: gene-small molecule associations by differential expression of gene following small molecule perturbation
Measurement: gene expression by L1000 assay

Increased expression (84):
- POSTN (periostin)
- TCEAL9 (transcription elongation factor A like 9)
- SERP1 (stress associated endoplasmic reticulum protein 1)
- THBS2 (thrombospondin 2)
- DDIT4 (DNA damage inducible transcript 4)
- PAIP2B (poly(A) binding protein interacting protein 2B)
- ARG1 (arginase 1)
- TM9SF2 (transmembrane 9 superfamily member 2)
- NDNF (neuron derived neurotrophic factor)
- IFT20 (intraflagellar transport 20)
- PLPP3 (phospholipid phosphatase 3)
- WNT5A (Wnt family member 5A)
- SPARC (secreted protein acidic and cysteine rich)
- CHI3L1 (chitinase 3 like 1)
- COL15A1 (collagen type XV alpha 1 chain)
- BHLHE41 (basic helix-loop-helix family member e41)
- TWF2 (twinfilin actin binding protein 2)
- DNAJB2 (DnaJ heat shock protein family (Hsp40) member B2)
- ALOX5AP (arachidonate 5-lipoxygenase activating protein)
- CREB3L2 (cAMP responsive element binding protein 3 like 2)
- PXDC1 (PX domain containing 1)
- ITGBL1 (integrin subunit beta like 1)
- SH3GLB1 (SH3 domain containing GRB2 like, endophilin B1)
- JMJD6 (jumonji domain containing 6, arginine demethylase and lysine hydroxylase)
- GFPT1 (glutamine--fructose-6-phosphate transaminase 1)
- AKAP9 (A-kinase anchoring protein 9)
- EPRS1 (glutamyl-prolyl-tRNA synthetase 1)
- ERBB4 (erb-b2 receptor tyrosine kinase 4)
- ABCF3 (ATP binding cassette subfamily F member 3)
- SPRY1 (sprouty RTK signaling antagonist 1)
- EIF4EBP1 (eukaryotic translation initiation factor 4E binding protein 1)
- ANXA10 (annexin A10)
- TMEM208 (transmembrane protein 208)
- YIPF5 (Yip1 domain family member 5)
- HSPA13 (heat shock protein family A (Hsp70) member 13)
- TXNIP (thioredoxin interacting protein)
- FABP7 (fatty acid binding protein 7)
- ID4 (inhibitor of DNA binding 4)
- CALU (calumenin)
- FOSL2 (FOS like 2, AP-1 transcription factor subunit)
- 1060P11.3
- TUBA4A (tubulin alpha 4a)
- DPH2 (diphthamide biosynthesis 2)
- DRC9 (dynein regulatory complex subunit 9)
- ARMCX3 (armadillo repeat containing X-linked 3)
- SRGN (serglycin)
- OPTN (optineurin)
- ARFGAP3 (ARF GTPase activating protein 3)
- MT1E (metallothionein 1E)
- AIM2 (absent in melanoma 2)
- OSBPL2 (oxysterol binding protein like 2)
- COL5A2 (collagen type V alpha 2 chain)
- GATAD1 (GATA zinc finger domain containing 1)
- SEC24D (SEC24 homolog D, COPII component)
- SGK1 (serum/glucocorticoid regulated kinase 1)
- FKBP11 (FKBP prolyl isomerase 11)
- YKT6 (YKT6 vesicular SNARE protein)
- KRT14 (keratin 14)
- IGKV4-1 (immunoglobulin kappa variable 4-1)
- SLC38A2 (solute carrier family 38 member 2)
- WIPI1 (WD repeat domain, phosphoinositide interacting 1)
- PERP (p53 apoptosis effector related to PMP22)
- SLC43A3 (solute carrier family 43 member 3)
- DNAJB9 (DnaJ heat shock protein family (Hsp40) member B9)
- EIF2AK3 (eukaryotic translation initiation factor 2 alpha kinase 3)
- PEG3 (paternally expressed 3)
- FOXO4 (forkhead box O4)
- VCAN (versican)
- CYBB (cytochrome b-245 beta chain)
- MAGEH1 (MAGE family member H1)
- CARS1 (cysteinyl-tRNA synthetase 1)
- KDELR3 (KDEL endoplasmic reticulum protein retention receptor 3)
- ARF4 (ARF GTPase 4)
- TMEM39A (transmembrane protein 39A)
- WARS1 (tryptophanyl-tRNA synthetase 1)
- SLC31A2 (solute carrier family 31 member 2)
- CCPG1 (cell cycle progression 1)
- GSTP1 (glutathione S-transferase pi 1)
- KCNJ16 (potassium inwardly rectifying channel subfamily J member 16)
- GATM (glycine amidinotransferase)
- MXI1 (MAX interactor 1, dimerization protein)
- RAD9A (RAD9 checkpoint clamp component A)
- PSAT1 (phosphoserine aminotransferase 1)
- SCGB2A2 (secretoglobin family 2A member 2)

Decreased expression (137):
FGF13, SOX4, CST3, GPI, ATP1B1, NR2F2, TKT, SELENBP1, IGFBP3, ACP3, POLR2I, CKB, CCND1, NPDC1, GALNT7, IGF1R, HES1, LBR, AHCY, APLP2, RGS10, RDH11, IMPDH2, FADS2, TST,
RCC1, PLCB4, NDUFV2, NPY, SPDEF, GLB1L2, TRIM14, MLPH, CEACAM5, AKR7A2, NKX3-1, FXYD3, CAPNS1, AGTR1, AKT1, H1-10, MSMO1, MARCKSL1, RAP1GAP, TOP2A, FASN, ALDH1A3, STEAP1, MMD, CD320,
PPP3CA, CDK1, H2BC12L, HSPH1, TFF1, PLPP1, GSTM3, FAT1, LIMCH1, NTS, RPL22, HOXA10, RUVBL1, HSP90AA1, PSD3, PUF60, ST7, PAFAH1B3, LGALS3BP, COCH, HMMR, SQLE, NEFH, H2AX, EEF1A2,
FOXA1, SPOCK1, FAM171A1, ITGB5, AKR1C3, CBR3, TMSB15A, ACLY, HOMER2, DCXR, NME4, CKS2, DHRS7, JPT2, SMARCA4, TMEM14A, CCNI, L1CAM, GSE1, FN1, NPY1R, STK26, KLK2, ITGA6, ECM1,
RPL37A, LMNB1, HMGB3, STMN1, KLK3, KIF20A, ADIRF, CCNG1, DCK, JPT1, HSPA8, RPS6KA1, H2BC12, GDF15, SC5D, PLAC8, SORD, ZFP36L1, PCCB, ETFB, RRM2, CLSTN1, DHCR24, ATP6V0E2, TFF3,
MSMB, ABCC4, GPD1L, ST14, RAMP1, ACACA, MATN2, INSIG1, PLK1, TPM1, SCUBE2, GLRX

Gene set: BRD-A17065207_Brefeldin A_VCAP_24.0_h_10.0_um
